Aprepitant_SW 1088
Homo sapiens, Harmonizome dataset Tahoe Therapeutics Tahoe 100M Perturbation Atlas

Aprepitant perturbation in SW 1088 cell line (Tahoe Therapeutics)

Set type: drug perturbation
Association: gene-drug perturbation associations by differential expression of gene following drug perturbation
Measurement: gene expression by RNA-seq

Increased expression (100):
COL6A3, FN1, AKAP12, TRIO, ARRDC3, ADM, FMNL2, PRSS23, CDH13, ETS1, ZNF292, ITPR1, PTK2, ELL2, PTGES2, STC1, FRMD6, PPFIBP1, PLOD2, ITGA2, ESYT2, ANKIB1, CBFA2T2, CLIP2, UBR5,
CD109, ADAM9, CRIM1, DSCAM, RAB1A, F3, ZC3HAV1, JARID2, NFAT5, RASA2, COG5, HDAC9, PICALM, NAMPT, SAMD4A, LOX, TRA2A, MRTFA, EXT1, SRGAP1, COL5A2, RAP1B, IGFBP7, MMAB, MYOF,
TMSB4X, NFKBIA, RND3, PTPN12, PJA2, SDC4, NEDD4L, KDM6A, ARHGEF10, SETD5, SPOCK1, YWHAG, ZNF207, ITGAV, RARS1, HNRNPA1, TEAD1, MYH9, PLCB4, COL1A2, HMGA2, GPC6, MTMR3, DDB1, PIAS1,
GOLGB1, G0S2, IRAK2, CLMP, TBL1XR1, PFKFB4, FNBP1L, BTBD9, SOD2, TNFAIP3, MAP1B, AGAP1, COL4A1, SCFD2, MYLK, PCMT1, PDLIM5, N4BP2L2, MICAL3, RLF, RALA, ATP2B4, SEC31A, SCAF4, DENND5A

Decreased expression (100):
HSPA5, GAPDH, TGFBI, TMSB10, VIM, MT2A, HSP90B1, HLA-B, PRELID2, FTL, GBE1, B2M, RPS6, TOP2A, FTH1, SEPTIN7, TIMP3, UBC, ZBTB20, SLC16A1, CANX, POTEF, PTMA, POLR2A, AKAP9,
ANKHD1, IGFBP3, HSP90AA1, EGR1, RPL11, MATR3, RPS24, UBE2H, RPL34, RPS23, RPS12, RRBP1, YWHAB, H3-3B, HLA-C, SLC6A6, SERPINE2, ERC2, TAX1BP1, CAV1, GNAS, LMNA, RPS3, RACK1, MBD5,
TARS1, ZC3H15, ZNF395, DPYD, NIPBL, HIBADH, GLIS3, LMAN1, TAF1D, CADM1, ARL6IP1, EIF1, SLC25A37, PPIB, LGALS1, PKM, RPL37A, SEMA5A, VCL, ENO2, CYP1B1, RPL35A, ATXN1, GPCPD1, RPL36,
SLC2A1, HPCAL1, ARB2A, CLIC4, CALM1, CLINT1, ENO1, SRRM2, ZMYND8, VEGFA, SPDYA, SMYD3, TRPC4AP, NDFIP1, SEC61G, TSPAN9, JAG1, RPLP1, LOC112694756, S100A9, CENPF, LDHA, ZFC3H1, ANKRD28, EIF4G2
